CPC006 DV90 6H-mk-0591-80.0
Homo sapiens, Enrichr library LINCS L1000 Chem Pert

Set type: genes differentially expressed after treatment with a drug or compound
Resource: https://clue.io/

Up-regulated or higher (78):
AAK1, ABR, ADH5, AKT1, ALOX5AP, AMDHD2, ANKRD26, ATP11B, ATP2B1, ATP6V1F, BAX, BAZ2A, BCR, BICD1, BMP3, CACNG4, CACNG5, CALU, CAPN10, CAPRIN1, CCL25, CDKN2D, CEP72, CLDN7, COPZ2,
CYLD, DCUN1D4, DDX31, DLEC1, DNTTIP2, DTL, EIF4B, ESR1, FBXL12, FOXM1, FUBP1, GAPDH, GLUL, GOLGA2, GPD2, HBB, HFE, IER3IP1, INHBE, INSL6, ITGA4, ITGB3, ITGB5, KCNK5, LAMP2,
LHCGR, LIMCH1, MARS1, MFNG, NOX4, NPAS2, NPM1, NPRL2, NR4A3, NRF1, NRG1, NRP2, PPCDC, PPFIBP2, PPIA, PTK2B, PTMA, SH3BP5, ST8SIA3, TAFAZZIN, TAX1BP1, TBC1D1, TCERG1, THRA, TMEM97,
TRIM13, ZNF821, ZNF83

Down-regulated or lower (36):
- AHNAK (AHNAK nucleoprotein)
- APOOL (apolipoprotein O like)
- CASP3 (caspase 3)
- CD320 (CD320 molecule)
- CETN3 (centrin 3)
- CHD3 (chromodomain helicase DNA binding protein 3)
- COPB2 (coat protein complex I subunit beta 2)
- CSNK1D (casein kinase 1 delta)
- CTNNA1 (catenin alpha 1)
- CTSD (cathepsin D)
- DAXX (death domain associated protein)
- DPT (dermatopontin)
- DSP (desmoplakin)
- DYRK2 (dual specificity tyrosine phosphorylation regulated kinase 2)
- EED (embryonic ectoderm development)
- ELK4 (ETS transcription factor ELK4)
- FKBP1A (FKBP prolyl isomerase 1A)
- FKBP4 (FKBP prolyl isomerase 4)
- FUT9 (fucosyltransferase 9)
- HOXD10 (homeobox D10)
- HTR3A (5-hydroxytryptamine receptor 3A)
- IQGAP1 (IQ motif containing GTPase activating protein 1)
- NALF2 (NALCN channel auxiliary factor 2)
- NGRN (neugrin, neurite outgrowth associated)
- PIK3CA (phosphatidylinositol-4,5-bisphosphate 3-kinase catalytic subunit alpha)
- PLXNA1 (plexin A1)
- PRC1 (protein regulator of cytokinesis 1)
- PTPRC (protein tyrosine phosphatase receptor type C)
- RECK (reversion inducing cysteine rich protein with kazal motifs)
- RFPL2 (ret finger protein like 2)
- SERPINB3 (serpin family B member 3)
- SIKE1 (suppressor of IKBKE 1)
- SLC35F6 (solute carrier family 35 member F6)
- SLC38A6 (solute carrier family 38 member 6)
- SLC3A2 (solute carrier family 3 member 2)
- SSTR3 (somatostatin receptor 3)
